CXCL11
Homo sapiens, Harmonizome dataset LINCS L1000 CMAP CRISPR Knockout Consensus Signatures

chemokine (C-X-C motif) ligand 11. Chemokines are a group of small (approximately 8 to 14 kD), mostly basic, structurally related molecules that regulate cell trafficking of various types of leukocytes through interactions with a subset of 7-transmembrane, G protein-coupled receptors. Chemokines also play fundamental roles in the development, homeostasis, and function of the immune system, and they have effects on cells of the central nervous system as well as on endothelial cells involved in angiogenesis or angiostasis. Chemokines are divided into 2 major subfamilies, CXC and CC. This antimicrobial gene is a CXC member of the chemokine superfamily. Its encoded protein induces a chemotactic response in activated T-cells and is the dominant ligand for CXC receptor-3. The gene encoding this protein contains 4 exons and at least three polyadenylation signals which might reflect cell-specific regulation of expression. IFN-gamma is a potent inducer of transcription of this gene. Two transcript variants encoding different isoforms have been found for this gene. [provided by RefSeq, Oct 2014] (NCBI Entrez Gene Database, 6373)

Link: https://ncbi.nlm.nih.gov/gene/6373
Set type: gene perturbation
Association: gene-gene associations by differential expression of gene A following perturbation of gene B
Measurement: gene expression by L1000 assay

Increased expression (249):
LSM5 ADO ALCAM DCXR OLFM4 NMU ZBTB18 AKR7A2 TXLNA PRDX2 FASN CXCL14 FABP1 ECI2 HMGB3 DDAH1 DEGS1 GSTM3 FIS1 VCAM1 ARMCX6 FGFR3 ENPP4 ADIRF SRGN
FSTL1 RNASE1 DACH1 GPSM2 LEPR RAPSN RCN2 GNG10 RPA3 THAP12 TMSB15A C4BPA NUSAP1 SCD CCNF SLCO1B3 NUTF2 THYN1 DHCR24 DMBT1 PID1 DPYSL3 HADHA PTP4A2 CIT
IGFBP1 PPA2 PLAT PLPPR1 AKR1C3 ADD3 NFIB GGCT TRMT5 ADGRF5 RRAGA ZBTB20 REG3A FST ALDH4A1 JCHAIN SPON2 CH25H ARID4A SLC2A4RG SORD TOB1 FAM3C PSMD10 RAB40B
POLR2L ACSL5 LPAR1 DLGAP5 HBB ACKR3 COLEC12 PRG2 LPCAT1 IGFBP4 LDLRAD4 NINJ2 ELN KIF20A NR2F1 ADORA2B LTBP2 SLC25A15 SLC37A4 LBR CDC20 F2R CDKN1B PBLD BNIP3L
GALNT10 SCAND1 EMP2 DEFA4 PRKAR1A INSIG1 HMMR CSTF2T AZF1 TMEM38B SDHAF3 CBX3 PTCH1 PSPH ELOVL6 CEP15 ITGBL1 CPOX LGALS13 WDTC1 NXT2 COMMD8 CHI3L1 DEFA6 TXNDC9
LSM2 NSL1 NFATC3 XPNPEP1 PRKDC SNRNP40 TCFL5 SKP1 IMPA2 GLO1 AQP1 SPCS3 EGR2 REG1B SIKE1 IL13RA2 SERPINB9 LAPTM4B TIMP3 MMRN1 ZMYM1 ZDHHC4 TSNAX GLUD1 SERPINB6
KLHL23 MAD2L1 SKP2 NHS ATP9A TST HMGN2 ELOVL5 AGR2 KDELR2 FCGR3B POLE2 GCA SNCA TRAPPC4 HMGN4 PLA2G12A ZCCHC24 GUCY1A1 AMZ2 EMILIN1 PTGS2 BMI1 CYP39A1 ZSCAN31
PPP2R5C TXNIP LST1 CDH1 MXRA7 DNAJA3 GPM6A TPSAB1 TMED7 EFEMP1 RPS6KA2 CRELD2 CTSK UQCRQ MANF SMYD3 ATP5ME ALPK3 FPR1 CHEK2 DNASE1L3 TMEM106B COXFA4 DHCR7 VDAC3
ZNF329 CFI SUB1 NIPSNAP2 PDGFRA TYROBP SOX9 RACGAP1 ATF1 TMEM14B IDH2 LIMCH1 PDLIM5 NNMT NUCKS1 MCUR1 RNF43 MARCKSL1 ENPP2 AKAP7 HNRNPH2 SOCS5 CBR4 CDKN3 NSD2
USP48 CLC GSPT2 WASHC3 VRK1 CLCA1 DCTN3 SHLD2 CLGN UROS LSM6 MEX3D UBE2S FADS1 COPS4 BCAT2 ERI2 FBXO3 TTC38 VBP1 RBX1 SUCLG2 ACAT2 PLSCR4

Decreased expression (249):
HSPB1, COG7, NUDT9, SSBP2, ATF3, POSTN, VLDLR, HSPA6, KYNU, KLF6, CDKN1A, SERPINB2, KRT7, RRS1, NRCAM, ISG20, TNFSF10, SLC7A7, DHRS2, AKAP8, IKBKE, MX1, HMOX1, PPP1R15A, OAS1,
EIF5, HSPA1A, L1CAM, CXCL10, FN1, DNAJB2, MVP, PSCA, SPATS2L, RBMS1, TFPI2, AIM2, INAVA, WASHC4, SFRP1, TNFAIP3, SINHCAF, HERPUD1, NEAT1, LRRFIP1, IFI44L, MGLL, ZNF91, HSPB8, GPRC5A,
TENT5A, C3orf52, TRIM22, IFI27, MAL, AKAP12, STAT6, PFKP, MAGEA3, ADAM10, LGALS3BP, SLPI, IRS2, RELB, IL32, IFIT1, IFI16, IFI44, ADM, NFKBIA, CADM1, CTSS, IER5, RSRC2, P4HA2,
MYC, PEG10, ATF4, MEIS1, CMAHP, GADD45A, STAT1, FOSB, HS2ST1, FOXO1, DDIT3, CHGB, TRAF3IP2, TGFA, MAGEA12, MBD2, PARD3, PARP12, SPRED2, AHSA1, PELI1, CRYAB, BST2, OAS3, ARL14,
POLR2D, SULT1A1, DNAJC2, ERAP2, RSL1D1, MAST4, OAS2, RTCA, AFF1, CD37, DEPTOR, CTSC, CNR1, SP100, CTSA, MYO5A, VGLL4, MICAL1, RRAGD, PTPRM, COL15A1, PKD1P1, SAT1, BEX4, PMAIP1,
CUX1, GCH1, ANXA1, ABCG2, LHFPL2, HOXB7, FOSL1, EDN3, SPRR3, SCGB2A1, TSPAN1, EYA2, GBP2, HERC6, TCL1A, RGS13, XAF1, IGF2BP3, PPFIBP2, HLA-F, RCBTB2, UBE2L6, ROBO1, PEG3, GAS7,
KPNA4, EIF3H, GABRP, CD40, DMXL2, STK26, MBOAT7, FHL2, IFIT3, LARP1, MLXIP, EMP1, EMX2, STX4, ELMO1, RALB, FGD6, SS18, CXCL9, SNAP25, PRSS23, OFD1, MAFF, ITPR1, SIRPA,
NPIPB3, PSAP, ADGRL2, DUSP1, GPNMB, ANGPT1, CD74, TIPARP, ZMAT3, DGKA, EIF6, TAP1, ASS1, RAB11FIP1, CD59, SOD2, PI4KA, HSPH1, MCM2, RHOBTB3, PDE8B, UGP2, F3, UPK1B, TYMP,
HERC5, TNIP1, TAOK3, ZNF706, GALNT7, ALDH1A1, ABLIM1, BTG1, VIM, CLTB, SHFL, ACTG2, PPP2CB, RFTN1, RIGI, S100P, KLHDC8A, IFIH1, SULT1A2, HOXB2, ASAP2, ZNF394, CAPRIN2, INA, MEIS2,
PNN, HACD1, NPIPA1, INPP4B, NMD3, NEU1, ARHGAP17, ISG15, RGS20, CPD, MSMB, PAN2, CHST11, ARFGEF1, IRF1, LAMC2, SRSF5, MKNK2, KLF4, PIEZO2, EREG, CD79B, PIK3CD, P2RX5
